# BF-05-EV13_0.01uM

Organism: Homo sapiens
Source: Harmonizome dataset NIBR DRUG-seq U2OS MoA Box Gene Expression Profiles
Set type: drug perturbation
Association: gene-drug perturbation associations by differential expression of gene following drug perturbation
Measurement: gene expression by RNA-seq

Dose=0.01uM, Calpain Inhibitor III, Calpain Inhibitors targeting CAPN1 (Novartis, 72430)

Increased expression (4):
- NBEAL1 (neurobeachin like 1)
- PPDPF (pancreatic progenitor cell differentiation and proliferation factor)
- SRP14 (signal recognition particle 14)
- COL28A1 (collagen type XXVIII alpha 1 chain)

Decreased expression (3):
RFXANK, HSD17B11, CCNF

Link: https://pubchem.ncbi.nlm.nih.gov/compound/72430
